Organism: Mus musculus
Source: Enrichr library Drug Perturbations from GEO
Set type: genes differentially expressed after treatment with a drug or compound
Resource: http://www.ncbi.nlm.nih.gov/geo/

Up-regulated or higher (268):
A2m, Acss1, Acta1, Actg2, Actr3, Adh1, AI506816, Akr1a1, Alcam, Aldoa, Alpl, Ank, Anxa1, Anxa2, Aoc1, Ap1s1, Arf1, Arg1, Arln, Armc10, Arpc1b, Arpc2, Arpc3, Atp1a1, Atp5if1,
Atp5mj, Atp5po, Atp6v0e, Atp6v1a, B2m, Bbln, Bcat1, Bhlhe40, Bsg, Bzw2, C1qa, C1qc, C3, Ca12, Ca2, Capg, Capn5, Capns1, Cavin3, Ccnb2, Cd14, Cd164, Cd24a, Cd9, Cdc42se1,
Cdcp1, Ceacam1, Cebpb, Cebpd, Cfi, Ckmt1, Clca1, Cldn7, Clic1, Clu, Cndp2, Cnn1, Col6a2, Col6a3, Coro1b, Cox6a1, Cox7c, Cp, Cpt1a, Crip1, Csrp1, Cstb, Ctsa, Ctsb, Ctsd,
Ctsh, Ctsl, Ctss, Cyba, Dazap2, Ddit4, Ddr1, Dio2, Dsp, Ehmt2, Elf3, Eln, Eno1b, Erbb3, Ergic3, Esd, Ezr, F3, Fam20c, Fam3d, Fcgbp, Ftl1-ps2, Fuca1, Fxyd3, G6pdx,
Gadd45a, Gapdh, Gbp2, Gbp3, Gja1, Gjb2, Glmp, Gm10221, Gng12, Gng5, Golm1, Grb7, Gsto1, Gstt2, Gsr, H1f2, H2-D1, H2-K1, H2-K2, H2-Q7, H2-T13, H6pd, Hgfac, Hsd17b11, Hspa1b,
Dap, Ier3, Ifit1, Ifitm3, Ifngr2, Igf2bp2, Inhbb, Irf7, Irf9, Isoc1, Kdelr1, Krt18, Krt19, Krt6a, Krt6b, Krt7, Krt8, Lama3, Lamb3, Lamc2, Lamp1, Lcn2, Ldha, Lgals3, Lgals3bp,
Lgals9, LOC67527, Lpp, Lrg1, Lsr, Ltf, Ly6a, Ly6e, Mdh2, Med24, Mgst3, Mir686, Mknk2, Msrb1, Mt1, Mt2, Muc1, Mx1, Myb, Myh11, Myh14, Myo1d, Nfkbia, Nrtn, Nucb1,
Ogn, Osmr, Ostf1, Pabpc1, Padi1, Padi2, Pcp4, Pdzk1ip1, Perp, Pfkl, Pgam1, Pgk1, Pglyrp1, Pigr, Pkm, Pla2g12a, Plac8, Plekhb2, Plet1, Plk3, Plp2, Plscr1, Pnp, Pnpla2, Prdx1,
Prdx5, Prom1, Prr13, Prxl2a, Psmb10, Psmb8, Psmd3, Qars1, Ralbp1, Rasa4, Rasd1, Reep5, Rgs3, Rnasek, Rnaset2a, Rnf10, S100a11, Sat1, Sec61b, Sem1, Sfn, Spp1, Shisa5, Slc39a4, Slc39a8,
Slc44a4, Slc60a1, Smdt1, Smpdl3a, Xdh, Spint1, Sprr1a, Sprr1b, Sprr2a1, Sprr2b, Sprr2d, Sprr2e, Sprr2f, Sprr2g, Sprr2i, Sprr2j-ps, Sypl1, Tacstd2, Tagln, Tagln2, Taldo1, Tgif1, Tmed10, Tmem176a, Tmem176b,
Tmsb10, Tmsb4x, Tpi1, Trim25, Trp53inp2, Tspo, Txn1, Ubc, Ube2r2, Ubl5, Ugdh, Ugt1a10, Uqcrq, Vasp, Vmp1, Wdr1, Wfdc2, Ybx1

Down-regulated or lower (332):
Npm1, 2610042L04Rik, Gstm1, Bpnt2, H3f3b, H19, Psmc6, Msx1, Aplp2, Hint1, Hnrnpd, Rps5, H2az1, Eng, Prmt1, Dnajc10, Tgfbi, Fth1, Cct5, Emp1, Rpl37, Hspa5, Impdh2, Cd63, Lats2,
Col3a1, Rps24, Arl2bp, Pcbp2, Cbx3, Rpl13, Uba2, Anapc11, Adprh, Herc1, Rpl18, Rpl7, Cpe, Gpc3, Tuba1b, Tuba1a, Eif3m, Atp5c1-ps, Polr2m, Rps19, Hba-a2, Rplp1, Nisch, Hspe1, Rps10,
Efnb3, Atxn10, Tcf12, Lgals1, Fbl, Cdk2ap1, Rhob, Cnbp, Dpt, Arl4c, Sox18, Qdpr, Fyn, Cox6c, Gpc1, Anpep, Serpinh1, Mcam, Armcx2, Rab34, Rpl19, Anapc5, Hadh, Banf1, Eef1a1,
Rps4x, Sh3bgrl, Mylk, Mcm7, Cd34, Wnt5a, Ptov1, Reck, Ski, Sar1a, Dnaja1, Spock2, Gas1, Lsm7, Wdr6, Itm2c, Sfrp2, Rack1, Myl12b, Dynll1, Maged2, Rev3l, Bpifb1, Mdk, Itm2b,
Saraf, Scarb1, Ran, Papss1, Cst3, Elob, Ckb, Gsk3a, Cbx6, Itgb1, Gnas, Eif4a2, C78339, Pcna, Kdelr3, Hsp90ab1, Eid1, Ddx39b, Pik3r1, Dnaaf10, Dek, Col18a1, Rpl27a-ps4, Tspan9, H1f0,
Aldh1a1, Cdk4, Gsn, Mbtps1, Sox17, Grcc10, Il11ra3, Penk, Calm1, Pabpn1, Plat, Chd4, Slc29a1, Anp32b, Hdc, Rpl28, Mgp, Septin7, Thy1, Efs, Adgrl1, Gm11847, Rbbp7, Cnn3, Tubb3,
Fscn1, Azin1, Kctd12, Hdac2, Rps15a, Rpl34, Igfbp4, Tuba1c, Col15a1, Fkbp4, App, Igsf10, Gdf10, Hsp90b1, Rpl3, Nudt4, Apoe, Nutf2, Pdcd4, Cd93, Snx3, Chtop, Srm, Igfbp3, H2ac6,
Fzd2, Marcks, Aard, Msn, Lsp1, Hoxa11, Cd74, Tubb6, Id2, Id4, Gm11353, Plpp3, Psmd7, Pgrmc1, Fkbp9, Clic4, Srsf2, Idh2, Pold2, Hba-a1, Hbb-b1, Rab18, Pum2, Tpst1, Rhoj,
Rps3, Rpl7a, Zbtb20, Angptl2, Hoxd8, Rps18-ps6, Hbb-b2, Tubb5, Rps28, Dennd2b, Dcn, Extl3, Actg1, Pdha1, Tmem119, Vkorc1, Gm15772, Ly6c1, Rpl22l1, Hk1, Tpm4, Hnrnph1, Rpl6, Pja1, Pltp,
Gas5, Npnt, Cd99, Gli1, Rpl8, Pkdcc, Slc25a4, Tmem123, Rps16-ps2, Rpl10, Acaa2, Svil, Prpf8, Gnai1, Smad1, Nucleolin, Rps7, Bgn, Twist2, Trim28, Dkk3, Ptma, Pttg1ip, Mprip, Tnxb,
Mrfap1, Adh5, Hoxd11, Cdh5, Nfix, Tcf4, Rpl10a, Rps23, Myh9, Timp3, Id3, Rps11, Ltbp4, Rps6, Rps3a1, Tcf21, Hspa8, U2af2, Eef1d, GM19558, Aldh2, Gm6570, Scd2, Hmgn1, Hnrnpr,
Rpl5, Rps27rt, Rplp0, Sptbn1, Erdr1x, Postn, Ccl21a, Col4a2, Eef2, Rnf167, Zfp36l1, Nedd4, Hsph1, Gstp1, Myadm, Calb1, Sumo3, Gtf2i, Laptm4a, Gng10, Tmem165, Ece1, Rpl23a, Mbnl1, Prkar1a,
Apcdd1, Ddx5, Crtap, Ssrp1, Lrrc58, Islr, Alad, Rac1, Rps27a, Tpt1, Rraga, Morf4l1, Ndp, Oaz2, Marcksl1, Rps17, Atp2a3, Nrep, Lama2, Sparcl1, Pcbp1, Id1, Maged1, Bex4, Hsp90aa1,
Fmo1, Gas6, Rpl36, Hspd1, Rpl21, Tsc22d1, Tle5

Gene list: diethylstilbestrol DB00255 mouse GSE1839 sample 2718
Study: GSE1839
